# AA-86-YY62_0.01uM

Organism: Homo sapiens
Source: Harmonizome dataset NIBR DRUG-seq U2OS MoA Box Gene Expression Profiles
Set type: drug perturbation
Association: gene-drug perturbation associations by differential expression of gene following drug perturbation
Measurement: gene expression by RNA-seq

Dose=0.01uM, Clioquinol, Antiamyloidogenic Agents;Chelating Agents;Carbonic Anhydrase Inhibitors targeting CA12 (Novartis, 2788)

Increased expression (61):
NT5DC2 COX8A S100A2 S100A6 ZNF593 KRT17 NDUFA3 SUGP1 FAAP20 RPL18A NDUFA13 GNG5 PHPT1 PPDPF NUCB1 MRPL13 SNRPB ROMO1 RPS5 MYL9 RPL18 TIMP1 RPS14 RPL41 INTS1
MZT2B C19orf33 COX6B1 RPS18 PHLDA2 VPS28 PYCR1 ARFRP1 ROGDI PITX1 RPL37A SNRPD2 TRIM49B HSPB1 OST4 NDUFS7 VPS51 TUFM MRPS34 PCOLCE SLC29A4 TWF2 APEH EIF5AL1 LMNA
PSMD3 MAP7D1 SF3B6 MZT2A KIF18B RPL28 OAZ1 NAA38 PTOV1 POLR2E PPT2

Decreased expression (263):
FSTL1, BNIP3, MKRN1, RRM2, EEF1A1, BNIP3L, NABP1, NAP1L1, PRNP, PCLAF, TMED2, GGH, PCLO, CDC42, RPS8, RPL5, CALM2, TPT1, RPS4X, ERBIN, PGK1, ARMC1, TMED5, ZFAND6, UAP1,
TYMS, RAN, NDC1, PFN2, USP40, VPS54, CDKN3, ZNF174, SEPTIN7, MAPK1, ACAA2, EAPP, CMTM8, CCT5, LDHB, NCOR1, SSBP2, CLPTM1L, UQCRC2, GPBP1L1, RAB5IF, B2M, NPM1, YWHAQ, MORF4L1,
PTPN11, CNN3, JPT1, RHOBTB3, EIF3L, PUM2, COPS3, SENP6, MATR3, MTHFD2, PAPOLA, CCT6A, EID1, ARL6IP1, RPS3A, TYW3, DHRS2, NUBPL, NOL11, CTDSPL2, ALDH9A1, RPL7, CAMSAP2, COA4, AURKA,
OCIAD1, HMGN3, LRRC37B, BIRC5, TTC31, MTREX, RAP1A, DDX5, PCNA, UBE2B, ZNF281, CIAO2A, MORF4L2, ACTL6A, EIF1, CEP76, RTN3, AP5M1, ETAA1, TRMT5, TXNDC17, KPNA4, RPL4, RPL9, TMEM161A,
FYCO1, FBXO42, COA6, PCMT1, RPL23, TPM1, MUSK, ZNF652, MBD4, MAPK1IP1L, CDK2AP1, EBNA1BP2, CYB5A, POLR2J2, HIPK3, USP54, AZIN2, ARHGAP11A, ANKRD23, STYXL1, CSDE1, STMN1, SRSF9, RPS13, YBX1,
EIF3F, GNAS, EEF2KMT, LAMTOR5, ATP5PF, OSTC, RHOA, POLR3C, RPS6, C18orf32, GTF3A, NDUFAB1, RPS27A, RPS20, HINT1, MOCS3, BEX2, ORC3, MRFAP1, HADHB, SDR42E1, ATMIN, PBDC1, HAUS2, OLA1,
RBM39, ORMDL1, UQCRB, KIF4A, APBB2, STXBP6, PFDN1, OGFRL1, RNF38, RPL17-C18orf32, KTN1, CCNL2, C12orf75, CIRBP, ACTR2, SRSF7, SLC25A40, QDPR, ZNF671, HDAC1, EID2, RNF150, DHX36, CLMN, FBXO45,
EARS2, GLO1, RPS23, SLC25A24, RNF115, COQ10A, TRMT10C, CAV1, PPIA, ZNF207, SLBP, PCGF1, HMGN2, SCCPDH, IFNAR2, TOMM6, TSPAN3, ATL3, SRSF2, PPP4R3B, RRAD, CMSS1, STK38, TUBA1B, ALKBH3,
NREP, DEK, MYCBP2, CUL3, MRPL48, PRDX3, NSMCE4A, COX5A, TMPO, BAG2, TMEM39A, RNASE7, RPL36AL, SLC25A3, LANCL1, NBEAL1, BLOC1S6, GORASP2, JPT2, VPS29, FUT8, MAGEA4, OXCT1, WTAP, CTPS1,
CAPN2, ACTR3, SF1, POLR2B, PLAC8, MAGEF1, SRSF3, TXNL4A, ATIC, MPC1, CRY2, LIN7C, MAGEA1, RHOB, TAF9, TRIAP1, ESCO2, ATP5F1B, MRPS6, RBM7, SPG21, ERLIN1, TMEM50B, TM4SF1, TMED10,
PPHLN1, DHX15, SFR1, SMNDC1, NAA35, FDFT1, CHMP4B, ZNF121, LACTB, DUSP14, AGPS, RRAS2, TMEM106C

Link: https://pubchem.ncbi.nlm.nih.gov/compound/2788
